Gene set: vorinostat-5217
Species: Homo sapiens
Database: Enrichr library Old CMAP
Set type: genes differentially expressed after treatment with a drug or compound
Resource: http://www.broadinstitute.org/cmap/

Up-regulated or higher (100):
- ZNF204P (zinc finger protein 204, pseudogene)
- RGL1 (ral guanine nucleotide dissociation stimulator like 1)
- EGR1 (early growth response 1)
- GRAMD1C (GRAM domain containing 1C)
- NXN (nucleoredoxin)
- SIRT4 (sirtuin 4)
- ACSF2 (acyl-CoA synthetase family member 2)
- ZCCHC24 (zinc finger CCHC-type containing 24)
- GTF2B (general transcription factor IIB)
- CRISPLD2 (cysteine rich secretory protein LCCL domain containing 2)
- MAPRE2 (microtubule associated protein RP/EB family member 2)
- DNAJC6 (DnaJ heat shock protein family (Hsp40) member C6)
- HSPA2 (heat shock protein family A (Hsp70) member 2)
- DHRS2 (dehydrogenase/reductase 2)
- GEM (GTP binding protein overexpressed in skeletal muscle)
- USP2 (ubiquitin specific peptidase 2)
- RGS2 (regulator of G protein signaling 2)
- BAIAP3 (BAI1 associated protein 3)
- KIAA0513 (KIAA0513)
- CYP46A1 (cytochrome P450 family 46 subfamily A member 1)
- ULBP2 (UL16 binding protein 2)
- AHNAK2 (AHNAK nucleoprotein 2)
- MCOLN1 (mucolipin TRP cation channel 1)
- SYNE3 (spectrin repeat containing nuclear envelope family member 3)
- FSCN1 (fascin actin-bundling protein 1)
- ANGPTL4 (angiopoietin like 4)
- RND1 (Rho family GTPase 1)
- STXBP1 (syntaxin binding protein 1)
- SEPTIN10
- ZBTB18 (zinc finger and BTB domain containing 18)
- RNASE4 (ribonuclease A family member 4)
- NES (nestin)
- SFXN3 (sideroflexin 3)
- RUNDC3B (RUN domain containing 3B)
- PADI3 (peptidyl arginine deiminase 3)
- GLS (glutaminase)
- NME5 (NME/NM23 family member 5)
- PBXIP1 (PBX homeobox interacting protein 1)
- GRK5 (G protein-coupled receptor kinase 5)
- LIMA1 (LIM domain and actin binding 1)
- TUBB4A (tubulin beta 4A class IVa)
- SELENOP (selenoprotein P)
- DIXDC1 (DIX domain containing 1)
- FYN (FYN proto-oncogene, Src family tyrosine kinase)
- ELOVL4 (ELOVL fatty acid elongase 4)
- PLLP (plasmolipin)
- TUFT1 (tuftelin 1)
- NPC1 (NPC intracellular cholesterol transporter 1)
- PAIP2B (poly(A) binding protein interacting protein 2B)
- ZDHHC11 (zDHHC palmitoyltransferase 11)
- MAP1B (microtubule associated protein 1B)
- SLC30A3 (solute carrier family 30 member 3)
- ALDOC (aldolase, fructose-bisphosphate C)
- PMEL (premelanosome protein)
- WIPI1 (WD repeat domain, phosphoinositide interacting 1)
- SERPINB9 (serpin family B member 9)
- RPL3L (ribosomal protein L3 like)
- FKBP1B (FKBP prolyl isomerase 1B)
- DNAJC12 (DnaJ heat shock protein family (Hsp40) member C12)
- ACSBG1 (acyl-CoA synthetase bubblegum family member 1)
- EFNB3 (ephrin B3)
- PDE4DIP (phosphodiesterase 4D interacting protein)
- SERPINB5 (serpin family B member 5)
- ARMCX2 (armadillo repeat containing X-linked 2)
- TMCC2 (transmembrane and coiled-coil domain family 2)
- SYT11 (synaptotagmin 11)
- ST3GAL5 (ST3 beta-galactoside alpha-2,3-sialyltransferase 5)
- OASL (2'-5'-oligoadenylate synthetase like)
- CAVIN1 (caveolae associated protein 1)
- SERPINI1 (serpin family I member 1)
- PIK3CD (phosphatidylinositol-4,5-bisphosphate 3-kinase catalytic subunit delta)
- PRPH (peripherin)
- SAT1 (spermidine/spermine N1-acetyltransferase 1)
- GLDC (glycine decarboxylase)
- HEY1 (hes related family bHLH transcription factor with YRPW motif 1)
- OTULINL (OTU deubiquitinase with linear linkage specificity like)
- RAI2 (retinoic acid induced 2)
- CYLD (CYLD lysine 63 deubiquitinase)
- EPOR (erythropoietin receptor)
- MMD (monocyte to macrophage differentiation associated)
- WDR47 (WD repeat domain 47)
- ZNF10 (zinc finger protein 10)
- WDR19 (WD repeat domain 19)
- DPYSL4 (dihydropyrimidinase like 4)
- RALGPS1 (Ral GEF with PH domain and SH3 binding motif 1)
- RTN2 (reticulon 2)
- NAP1L3 (nucleosome assembly protein 1 like 3)
- DYRK3 (dual specificity tyrosine phosphorylation regulated kinase 3)
- GLRX (glutaredoxin)
- MXRA7 (matrix remodeling associated 7)
- SLC17A7 (solute carrier family 17 member 7)
- ADM (adrenomedullin)
- CDKN2D (cyclin dependent kinase inhibitor 2D)
- SH3GL3 (SH3 domain containing GRB2 like 3, endophilin A3)
- CEP112 (centrosomal protein 112)
- CLGN (calmegin)
- CXADR (CXADR cell adhesion molecule)
- ITPR1 (inositol 1,4,5-trisphosphate receptor type 1)
- TBXA2R (thromboxane A2 receptor)
- STON1 (stonin 1)

Down-regulated or lower (100):
- ACKR3 (atypical chemokine receptor 3)
- ADNP (activity dependent neuroprotector homeobox)
- AP5S1 (adaptor related protein complex 5 subunit sigma 1)
- AXIN1 (axin 1)
- BCAR3 (BCAR3 adaptor protein, NSP family member)
- BRINP3 (BMP/retinoic acid inducible neural specific 3)
- CBFA2T3 (CBFA2/RUNX1 partner transcriptional co-repressor 3)
- CCND1 (cyclin D1)
- CIAO3 (cytosolic iron-sulfur assembly component 3)
- COA7 (cytochrome c oxidase assembly factor 7)
- COIL (coilin)
- CTCF (CCCTC-binding factor)
- CTDSP1 (CTD small phosphatase 1)
- CXCL12 (C-X-C motif chemokine ligand 12)
- DKK1 (dickkopf Wnt signaling pathway inhibitor 1)
- EFNA1 (ephrin A1)
- EGR3 (early growth response 3)
- EOGT (EGF domain specific O-linked N-acetylglucosamine transferase)
- EVPL (envoplakin)
- FAM30A (family with sequence similarity 30 member A)
- FJX1 (four-jointed box kinase 1)
- FOXA1 (forkhead box A1)
- FOXC1 (forkhead box C1)
- GATA3 (GATA binding protein 3)
- GMEB2 (glucocorticoid modulatory element binding protein 2)
- GPR87 (G protein-coupled receptor 87)
- GTF2I (general transcription factor IIi)
- GTF2IRD1 (GTF2I repeat domain containing 1)
- HIRIP3 (HIRA interacting protein 3)
- HOXC11 (homeobox C11)
- INHBB (inhibin subunit beta B)
- IRS1 (insulin receptor substrate 1)
- IRX5 (iroquois homeobox 5)
- KEAP1 (kelch like ECH associated protein 1)
- LMNB1 (lamin B1)
- LOC100288413
- LRFN4 (leucine rich repeat and fibronectin type III domain containing 4)
- LY6G5C (lymphocyte antigen 6 family member G5C)
- MACROH2A2 (macroH2A.2 histone)
- MCM9 (minichromosome maintenance 9 homologous recombination repair factor)
- MEPCE (methylphosphate capping enzyme)
- MPPED2 (metallophosphoesterase domain containing 2)
- MSL1 (MSL complex subunit 1)
- MYC (MYC proto-oncogene, bHLH transcription factor)
- MYD88 (MYD88 innate immune signal transduction adaptor)
- NFIC (nuclear factor I C)
- NFKB1 (nuclear factor kappa B subunit 1)
- NR2F2 (nuclear receptor subfamily 2 group F member 2)
- NRIP1 (nuclear receptor interacting protein 1)
- NSD1 (nuclear receptor binding SET domain protein 1)
- NUAK1 (NUAK family kinase 1)
- P2RY6 (pyrimidinergic receptor P2Y6)
- PHLDA3 (pleckstrin homology like domain family A member 3)
- POGK (pogo transposable element derived with KRAB domain)
- PPAN (peter pan homolog)
- PPRC1 (PPARG related coactivator 1)
- PRR15L (proline rich 15 like)
- PTPN9 (protein tyrosine phosphatase non-receptor type 9)
- PUS1 (pseudouridine synthase 1)
- RASGRP1 (RAS guanyl releasing protein 1)
- RBM23 (RNA binding motif protein 23)
- RIPPLY3 (ripply transcriptional repressor 3)
- SCAF8 (SR-related CTD associated factor 8)
- SEMA4C (semaphorin 4C)
- SENP6 (SUMO specific peptidase 6)
- SETD1B (SET domain containing 1B, histone lysine methyltransferase)
- SFMBT1 (Scm like with four mbt domains 1)
- SH2D4A (SH2 domain containing 4A)
- SLC29A2 (solute carrier family 29 member 2)
- SLC35F2 (solute carrier family 35 member F2)
- SLC6A14 (solute carrier family 6 member 14)
- SMAD7 (SMAD family member 7)
- SREK1 (splicing regulatory glutamic acid and lysine rich protein 1)
- SRSF4 (serine and arginine rich splicing factor 4)
- STC2 (stanniocalcin 2)
- TGIF1 (TGFB induced factor homeobox 1)
- TLCD3A (TLC domain containing 3A)
- TMEM223 (transmembrane protein 223)
- TMEM268 (transmembrane protein 268)
- TRIB3 (tribbles pseudokinase 3)
- TRIM16 (tripartite motif containing 16)
- TRIM8 (tripartite motif containing 8)
- TRMT2A (tRNA methyltransferase 2A)
- TRPS1 (transcriptional repressor GATA binding 1)
- TSKU (tsukushi, small leucine rich proteoglycan)
- TSSC4 (tumor suppressing subtransferable candidate 4)
- UBTF (upstream binding transcription factor)
- UBXN8 (UBX domain protein 8)
- VPS54 (VPS54 subunit of GARP complex)
- WARS2 (tryptophanyl tRNA synthetase 2, mitochondrial)
- WDR74 (WD repeat domain 74)
- XBP1 (X-box binding protein 1)
- YAP1 (Yes1 associated transcriptional regulator)
- ZBED1 (zinc finger BED-type containing 1)
- ZHX2 (zinc fingers and homeoboxes 2)
- ZIC1 (Zic family zinc finger 1)
- ZMIZ1 (zinc finger MIZ-type containing 1)
- ZNF692 (zinc finger protein 692)
- ZNF787 (zinc finger protein 787)
- ZNHIT2 (zinc finger HIT-type containing 2)
